Organism: Homo sapiens
Source: Enrichr library LINCS L1000 Chem Pert
Set type: genes differentially expressed after treatment with a drug or compound
Resource: https://clue.io/

Up-regulated or higher (156):
CDC25B, MSMO1, CTSV, FTH1, ZNF91, N4BP2L1, ENO2, DMBT1, DUSP4, EBP, CA12, CLEC2B, QPRT, LAMP2, KCNJ2, HPCAL1, SATB2, IFI6, SKAP2, PCOLCE2, MNDA, CSF1R, NPC1, DENND1B, CEACAM1,
MGAM, TYRP1, DDIT3, GNPDA1, FRZB, NUPR1, PERP, PAEP, GEM, LY96, HSPA2, ATF3, TRAPPC6A, LGALS3, CUTA, EVI2B, LGALS2, GK, NEAT1, PRUNE2, SELENOP, EVI2A, ACAT2, NDRG1, MS4A4A,
SPRY4, SPON2, NTRK2, MXI1, CTSA, ASS1, WBP2, RRAGD, NPC2, SLCO4A1, ANK2, NFIL3, IFT27, CCN3, SLC7A8, AHNAK2, INSIG1, ETV1, LDLR, BHLHE41, MOSPD1, CDKN1A, SLC3A2, RNF187, CHAC1,
GULP1, COL6A1, HSPA1A, H3C10, DUSP6, DDC, CPVL, HS2ST1, NPTX2, ENPEP, SLC5A3, MAN1A1, SLC39A4, P4HTM, H1-0, SC5D, DPP4, SLC7A11, GLRX, NEU1, HMOX1, HOXD1, H2BC5, GPNMB, FZD6,
CCR2, FXYD2, ST3GAL6, IL6R, PLCB1, GRN, SLC38A6, SCD, MBP, STC1, IL7, NCALD, CTSK, EPHX1, PLIN2, CD163, TPP1, H2BC12L, CCND1, PCLO, MSRB1, FAM131A, MME, FOXO4, THBD,
VAT1, SLC2A3, EMX2, ZNF292, DYRK3, CD300A, CADM1, AIF1, SLC30A1, COXFA4L2, H2BC12, CD55, GDF15, RRAGA, IMPA2, BCL11A, TMEM140, SLC16A6, F13A1, GBA1LP, TFPI, AMDHD2, SLC47A1, FGFR2, SLC6A8,
IDS, CRABP1, TRIB3, ARG1, CHI3L1, IL13RA2

Down-regulated or lower (92):
- ABCD3 (ATP binding cassette subfamily D member 3)
- ALDH1A1 (aldehyde dehydrogenase 1 family member A1)
- ALDH2 (aldehyde dehydrogenase 2 family member)
- ANXA3 (annexin A3)
- ARHGDIB (Rho GDP dissociation inhibitor beta)
- ASCC3 (activating signal cointegrator 1 complex subunit 3)
- ATP1B1 (ATPase Na+/K+ transporting subunit beta 1)
- BASP1 (brain abundant membrane attached signal protein 1)
- CALD1 (caldesmon 1)
- CAVIN1 (caveolae associated protein 1)
- CCL5 (C-C motif chemokine ligand 5)
- CCN1 (cellular communication network factor 1)
- CCND2 (cyclin D2)
- CD24 (CD24 molecule)
- CDC25A (cell division cycle 25A)
- CDH2 (cadherin 2)
- CEMIP2 (cell migration inducing hyaluronidase 2)
- CLIC3 (CLIC family member 3)
- CLTB (clathrin light chain B)
- CLU (clusterin)
- CNN3 (calponin 3)
- COL4A2 (collagen type IV alpha 2 chain)
- COL5A1 (collagen type V alpha 1 chain)
- CYTH1 (cytohesin 1)
- DMD (dystrophin)
- EDN1 (endothelin 1)
- EFEMP1 (EGF-like fibulin extracellular matrix protein 1)
- EIF5A (eukaryotic translation initiation factor 5A)
- EZH2 (enhancer of zeste 2 polycomb repressive complex 2 subunit)
- F3 (coagulation factor III, tissue factor)
- FBN1 (fibrillin 1)
- FHL1 (four and a half LIM domains 1)
- FHL2 (four and a half LIM domains 2)
- FILIP1L (filamin A interacting protein 1 like)
- GBP1 (guanylate binding protein 1)
- GSTM3 (glutathione S-transferase mu 3)
- IFRD2 (interferon related developmental regulator 2)
- IL32 (interleukin 32)
- INHBA (inhibin subunit beta A)
- KCNJ16 (potassium inwardly rectifying channel subfamily J member 16)
- KLC1 (kinesin light chain 1)
- KRT19 (keratin 19)
- KRT7 (keratin 7)
- LAMB1 (laminin subunit beta 1)
- LGALS3BP (galectin 3 binding protein)
- LOXL1 (lysyl oxidase like 1)
- LRRN3 (leucine rich repeat neuronal 3)
- MARCKS (myristoylated alanine rich protein kinase C substrate)
- MARCKSL1 (MARCKS like 1)
- MFAP2 (microfibril associated protein 2)
- MGP (matrix Gla protein)
- MSMB (microseminoprotein beta)
- MYCBP (MYC binding protein)
- MYLK (myosin light chain kinase)
- NFKBIA (NFKB inhibitor alpha)
- NT5DC2 (5'-nucleotidase domain containing 2)
- PAICS (phosphoribosylaminoimidazole carboxylase and phosphoribosylaminoimidazolesuccinocarboxamide synthase)
- PALLD (palladin, cytoskeletal associated protein)
- PBX1 (PBX homeobox 1)
- PCCB (propionyl-CoA carboxylase subunit beta)
- PCLAF (PCNA clamp associated factor)
- PDE8B (phosphodiesterase 8B)
- PLOD2 (procollagen-lysine,2-oxoglutarate 5-dioxygenase 2)
- PMEPA1 (prostate transmembrane protein, androgen induced 1)
- POLR2L (RNA polymerase II, I and III subunit L)
- PRPS1 (phosphoribosyl pyrophosphate synthetase 1)
- PRSS23 (serine protease 23)
- PSIP1 (PC4 and SRSF1 interacting protein 1)
- PTTG1 (PTTG1 regulator of sister chromatid separation, securin)
- RFC2 (replication factor C subunit 2)
- RFTN1 (raftlin, lipid raft linker 1)
- RRM1 (ribonucleotide reductase catalytic subunit M1)
- SAMD4A (sterile alpha motif domain containing 4A)
- SERPINE1 (serpin family E member 1)
- SNAP25 (synaptosome associated protein 25)
- SOX4 (SRY-box transcription factor 4)
- SRI (sorcin)
- STMN1 (stathmin 1)
- TACSTD2 (tumor associated calcium signal transducer 2)
- TAGLN (transgelin)
- TAGLN2 (transgelin 2)
- TESC (tescalcin)
- TFF1 (trefoil factor 1)
- TGFB2 (transforming growth factor beta 2)
- TGM2 (transglutaminase 2)
- THBS1 (thrombospondin 1)
- TMEM47 (transmembrane protein 47)
- TPM1 (tropomyosin 1)
- TSPAN13 (tetraspanin 13)
- UPK1B (uroplakin 1B)
- WDR1 (WD repeat domain 1)
- WNT5A (Wnt family member 5A)

Gene list: LJP006 HS578T 24H-canertinib-10
